Organism: Mus musculus
Source: Enrichr library RNAseq Automatic GEO Signatures Mouse
Set type: genes differentially expressed between conditions of a GEO RNA-seq study

Up-regulated or higher (250):
Mzt1 Gm26585 Mbtd1 Dynlt3 Pus3 Zfp51 Fgf2 Acat3 Osbpl5 Kctd9 Lin54 Gm17655 Ostn Ccnd3 Ncoa7 Gid4 Trit1 Bcl2 Ikzf2 Snai2 RP23-74O12.8 Mtf2 RP23-296K6.1 Rgl1 Mtrf1l
Mbnl1 Tpk1 Zfp37 Fam204a Lin7c Sclt1 Akr1c14 Rab20 AI987944 Retreg2 Fnip1 Haus1 Cdkl2 Gm14324 Hyls1 Haus3 Mon1a Tmem236 Zfp985 2610021A01Rik Flrt3 Carnmt1 Wasf3 Fign Gm6871
Hpf1 Gm3727 Cdc25b Garem2 Nmt2 Top1mt Hoxa5 Mmachc Rpap2 Rnf13 Nova1 Zfp62 Tlk1 Gm9923 Sox12 Ctdspl2 Dlx2 Bcar3 Fhip2b Ly96 Cd2ap Frs2 Klhl24 Cnot7 Zfp386
Hycc2 Zfp81 Zfp820 Spc25 Tmem120a Get1 Nsrp1 Tsga10 Rasa2 Runx1t1 Prpf39 Rrp15 Atf1 1110059E24Rik Zfp248 Ttc7b Slc25a14 Calb1 Uchl4 Igf1 Hmgb1-ps7 Vma22 Abi2 Lcorl Pi15
Dpcd Itgb2 Smarca2 Etfrf1 H2bc4 Nol7 Rabep1 Tbc1d13 Zfp322a Nr4a3 Krcc1 Slc25a46 4930453N24Rik Fn3krp Gpx7 Tpmt Zfp120 Thrb Egr1 Zhx1 Vgll3 C1d Gm6166 Ell2 Zbtb38
Plxna4 Zbtb2 Slc39a13 Gpr176 Trim2 Tent2 Sp4 Nsun3 Tcf7l2 Obi1 Haus2 Gtf2h1 Lamc2 Arhgap11a Phtf2 Map3k1 Ppargc1a Tmem184c Sec11c Spag7 Eya1 Rbm34 Ube2v2 Nr1d2 Rad9b
Zfp655 Hlf Tasp1 GM9864 Dnajc2 Lpar4 Cibar1 Usp50 Gdpd1 Pals2 Ifit2 Ciz1 Cenph Ddx3y Fpgt Rc3h1 Slc6a15 Ogfrl1 Pcmtd1 Nipa1 Crebrf Ppp4r1 Pi4k2b Mynn Tnfrsf12a
4921524J17Rik Lrr1 Fastkd3 Mtpap Mettl18 Nr4a2 Cnot4 Dact1 Zfp958 Krr1 2810025M15Rik Zc3h14 Gm3604 Prkag2 Gxylt2 Sp140l2 Tyw5 Ebf1 Arhgap5 Rnls Rpl21 Nlgn1 Rps6kb2 Gm2810 Cox18
Bcap29 Eif5a2 Pin4 Zfp433 Cytip Zfp979 Zfp54 Zfp1008 Gm7337 Oit3 Tdp2 Denr Fnip2 Rida Ptdss2 Zfp960 Cd55 Zfp850 Zfp141 Gpatch4 Zbtb35 Epc2 Plp2rt Rbm8a2 BC003331
Zfp68 Lyar Pbx3 Zeb2 Pwwp2a Zbtb41 Rnf149 Rab13 Prss57 Zfp65 Tceal1 Mrpl13 Lztfl1 Gapdh-ps16 Gtf3c6 1700056E22Rik Tada1 Cav2 Dram2 Zfp995 Znhit6 Nr4a1 Gm14444 Atxn1 Coq10b

Down-regulated or lower (250):
9430015G10Rik, Aaas, Aatf, Abcc10, Abhd16a, Acadvl, Actn4, Adamts14, Adamts7, Adamtsl4, Adat3, Aebp1, Agmo, Agrn, Ahnak2, AI846148, Aifm1, Aldh18a1, Alkbh2, Angptl4, Ano8, Anxa6, Apc2, Arhgef1, Arhgef19,
Arhgef7, Atg2a, Atoh8, B130006D01Rik, BC055324, Bcat2, Bcl3, Bmp1, Bms1, Brat1, Btd, Bub1b, Cad, Calcoco1, Cbr2, Ccar2, Ccdc157, Ccdc184, Ccdc80, Ccn5, Chd3, Chrd, Clcc1, Clcn2, Clip2,
Cnot12, Col12a1, Col3a1, Col4a2, Col4a5, Col4a6, Col5a1, Col5a2, Col5a3, Col6a1, Col6a2, Col6a3, Copb1, Cox11, Cpsf1, Crocc, Crtc1, Cspg4, Ctnnd1, Dbn1, Dclk2, Dctn1, Dennd6b, Dhx8, Dock6,
Dsg3, Dusp8, Dysf, Ecm1, Egfl8, Emilin1, Erlin1, Espl1, Esyt1, Ext2, Extl3, Fam187b, Fbn1, Fbxo41, Flnb, Fmnl3, Fpgs, G6pdx, Gbf1, Gjb3, Glg1, Glipr1, GM10718, GM10800, Gm5268,
Gm7222, Gm9006, Grk6, Gtpbp6, H2ac23, H2bc8, Hacl2, Heatr5b, Helb, Helz2, Hk1, Hmg20b, Hps6, Hspg2, Ice1, Ifnar1, Igf2r, Ilk, Itga3, Itga5, Itpr3, Kdm4b, Kifc3, Klhl18, Klhl36,
Krt14, Kyat1, Lama4, Lamb1, Lamb2, Lamc1, Lbx2, Lrp1, Lrrc41, Ltbp4, Mad1l1, Mcm3ap, Micall2, Mlst8, Mmp2, Mplkipl1, Mrpl4, Mrps5, Mthfd1l, Mvd, Myo1e, Naalad2, Napa, Ncstn, Ndufv1,
Nfil3, Npr2, Nprl3, Nsd1, Nt5dc2, Numa1, Nup205, Nynrin, Obsl1, Ogt, P4ha2, Pcdhb19, Pcid2, Pcnx3, Pdcd11, Pdia4, Pfkfb1, Pfkl, Pgap3, Plcd1, Plec, Plekha4, Plekhh3, Plxna3, Plxnb2,
Poglut2, Polr2a, Pomt1, Postn, Ppme1, Ppp2r3d, Prpf40b, Prpf8, Prr12, Pxdn, Pym1, Radil, Rdh12, Pan2, Rgs12, Rhbdf2, Rhbdl1, Rnf213, Rrp9, Scaf1, Scarb1, Sema4a, Septin9, Sh3gl1, Slc12a9,
Slc1a4, Slc29a1, Slc3a2, Sned1, Spen, Spire2, Sptan1, Sqle, Srebf1, Srrt, Stat2, Suox, Syngap1, Tada3, Tbcd, Tbl3, Tesk1, Thada, Thbs3, Thop1, Thy1, Tln1, Tmie, Tnc, Tnfrsf1b,
Tnrc18, Trafd1, Trip10, Trp53i13, Tti1, Tut1, Txndc16, Tyro3, Uba1, Ubr2, Uggt1, Unc5b, Upf1, Usp54, Utp25, Vav2, Vcan, Vcl, Vps18, Ypel4, Zfc3h1, Zfp653, Zfp707, Zfp862-ps, Zfyve26

Set: Utr-Isoform Choice Influences Stability GSE44698 2
Study: GSE44698
